Organism: Homo sapiens
Source: Harmonizome dataset NIBR DRUG-seq U2OS MoA Box Gene Expression Profiles
Set type: drug perturbation
Association: gene-drug perturbation associations by differential expression of gene following drug perturbation
Measurement: gene expression by RNA-seq

Increased expression (21):
- GAPDH (glyceraldehyde-3-phosphate dehydrogenase)
- PPIH (peptidylprolyl isomerase H)
- RPS16 (ribosomal protein S16)
- TMSB10 (thymosin beta 10)
- VPS4A (vacuolar protein sorting 4 homolog A)
- MYL2 (myosin light chain 2)
- OAZ1 (ornithine decarboxylase antizyme 1)
- RPS28 (ribosomal protein S28)
- FKBP1A (FKBP prolyl isomerase 1A)
- SPCS1 (signal peptidase complex subunit 1)
- PITX1 (paired like homeodomain 1)
- RPS18 (ribosomal protein S18)
- CDC20 (cell division cycle 20)
- ZNF90 (zinc finger protein 90)
- TRAP1 (TNF receptor associated protein 1)
- MYH6 (myosin heavy chain 6)
- C6orf58 (chromosome 6 open reading frame 58)
- MYL9 (myosin light chain 9)
- RPL28 (ribosomal protein L28)
- M6PR (mannose-6-phosphate receptor, cation dependent)
- SERP1 (stress associated endoplasmic reticulum protein 1)

Decreased expression (1):
- MIER2 (MIER family member 2)

Set: BB-04-KA05_0.01uM
Dose=0.01uM, N-[4-[3,5-bis(trifluoromethyl)pyrazol-1-yl]phenyl]-3,5-dimethyl-1,2-oxazole-4-carboxamide, IL-5 Production Inhibitors;IL-4 Production Inhibitors;IL-2 Production Inhibitors targeting IL2, IL4, IL5 (Novartis, 2740686)
Link: https://pubchem.ncbi.nlm.nih.gov/compound/2740686
